# GSE157960 0 V 3 PROGESTERONE MOUSE

Organism: Mus musculus
Source: Enrichr library RummaGEO DrugPerturbations 2025
Set type: genes differentially expressed after treatment with a drug or compound
Resource: https://rummageo.com/

Up-regulated or higher (790):
Aaas, Abca4, Abcb7, Abcc3, Abcf2, Abi3, Actr2, Adam10, Adam12, Adam17, Adgre1, Adpgk, Agfg1, Agps, Aif1, Ajuba, Akap12, Aldh1a2, Als2, Ankib1, Ankle1, Ankrd52, Anln, Anp32e, Aopep,
Ap1b1, Ap2a1, Ap2b1, Ap3m1, Apaf1, Appbp2, Arhgap11a, Arhgap19, Arhgap22, Arhgap45, Arhgap9, Arhgdib, Arhgef39, Arid4b, Arih1, Arrb2, Ascc2, Asf1b, Bnc1, Aspm, Atad2, Atad5, Atm, Atp1a3, Rad54l,
Aurka, Aurkb, B4galt1, Bak1, Bard1, Baz1a, Bcar3, Bcl2l13, Bcl6b, Bclaf3, Bin1, Bin2, Birc5, Birc6, Bora, Brca1, Brca2, Brd3, Brip1, Brwd3, Btbd3, Btg2, Bub1, C1qa, C1qb,
C1qc, C3ar1, C5ar1, Ca9, Cacul1, Camta1, Caprin1, Casp8ap2, Cbfb, Cbx2, Ccdc18, Ccdc38, Ccdc88a, Ccdc88b, Ccdc92, Cchcr1, Ccn4, Ccna2, Ccnb2, Ccne2, Ccnf, Ccnyl1, Ccr2, Cd2ap, Cd86,
Cdc20, Cdc25c, Cdc34, Cdc42ep1, Cdc45, Cdc6, Cdca2, Cdca3, Cdca5, Cdca7l, Cdca8, Cdh3, Cdk1, Cdk11b, Cdk19, Cdk2, Cdkn3, Cdon, Cemip2, Cend1, Cenpa, Cenpe, Cenpf, Cenpi, Cenpk,
Cenpl, Cenpm, Cenpn, Cenpp, Cenpu, Cep170, Cep192, Cep55, Cerk, Cgas, Chaf1a, Chaf1b, Chd1, Chek1, Chtf18, Cip2a, Ckap2l, Cks2, Cldn15, Clec5a, Clspn, Cltc, Cmtm7, Cnot6, Coa5,
Col18a1, Coro1a, Cpap, Cpsf2, Cpsf4, Crb2, Creg1, Crk, Cryl1, Csf1, Csf1r, Csf3r, Csrnp1, Cstf2, Ctsh, Ctss, Cx3cr1, Cxcl14, Cybb, Cyfip1, Cyrib, Cysltr1, Dab2, Dbf4, Dbnl,
Dcakd, Dcbld2, Dck, Dcp2, Ddb1, Ddc, Ddias, Ddx46, Depdc1b, Desi1, Dffa, Dgkz, Dglucy, Dhcr7, Cit, Dhfr, Hrh2, Dhx32, Dhx9, Diaph3, Dlgap5, Dmxl2, Dna2, Dnmt1, Dnmt3b,
Dnph1, Dock11, Dock2, Donson, Dot1l, Gpt, Dpp4, Dpy19l1, Dscc1, Dsn1, Dtl, Dusp5, Dut, Dzip3, E2f1, E2f2, E2f3, E2f8, Ect2, Eftud2, Ehd1, Ehd4, Eif3b, Eif4g2, Eif5b,
Elavl1, Elf4, Ell2, Eme1, Entpd7, Eps15, Erbin, Ercc6l, Eri2, Erlin1, Ero1b, Esco2, Espl1, Etv6, Exo1, Exoc4, Exoc5, Exosc10, Ext2, Extl1, Ezh2, Ezr, F11r, Fam111a, Fam234a,
Fam78a, Fanca, Fancd2, Fancg, Fanci, Fancm, Fastkd1, Fbxo48, FCGR1A, Fem1b, Fem1c, Fen1, Fgd3, Fignl1, Fmn1, Fntb, Folr2, Foxm1, Frmd4b, Frmd8, Frrs1, G2e3, Gata4, Gcat, Gen1,
Ggt7, Gins2, Gja1, Gjb5, Gli3, Glipr1, Gmcl1, Gmip, Gml, Gngt2, Golm1, Gpc2, Gpr65, Gspt1, Gtf2e1, Gtpbp2, Gtse1, Gusb, Gxylt1, H1f1, H1f5, H1f6, H2ac20, H2ac4, H3c1,
H3c13, Hacd4, Haspin, Haus3, Haus6, Heatr5a, Helb, Hells, Helq, Hgsnat, Hif1an, Hk2, Hk3, Hmgb2, Hmmr, Hnrnpa3, Hnrnpm, Hnrnpu, Iars1, Ide, Ifnar1, Igsf9, Il10, Il21r, Il4ra,
Incenp, Ints9, Ipo5, Ipo9, Iqgap3, Ireb2, Irf5, Itga3, Itgal, Itgam, Jade3, Jph1, Jpt1, Jpt2, Kat7, Kcnab1, Kctd20, Kctd9, Kif11, Kif14, Kif15, Kif18a, Kif18b, Kif20a, Kif20b,
Kif22, Kif23, Kif2a, Kif2c, KIF4A, Kifc3, Klhdc3, Knl1, Knstrn, Kntc1, Kpna1, Kpna2, Kpna3, Kras, Krt17, Lamc1, Larp4b, Lbr, Lgals7, Lig1, Lin9, Lmbr1l, Lmnb1, Lrrn4, Lrmda,
Lrrc20, Lrrc25, Lrrc8b, Ltc4s, Lvrn, Ly75, Ly86, Mad1l1, Man2a1, Map3k15, Map3k7, Map3k9, Mapk6, Mapk8, Mapkapk2, Mapre1, Mbd1, Lpcat4, Mbtd1, Mcm10, Mcm2, Mcm3, Mcm4, Mcm5, Mcm6,
Mcm7, Mcmbp, Mcph1, Mdfic, Megf6, Melk, Mex3a, Mgat3, Mical2, Milr1, Mis18bp1, Mki67, Mlxipl, Mmgt1, Mms22l, Mob1a, Mob1b, Mogs, Mphosph9, Mre11a, Mreg, Ms4a7, Msh2, Msh6, Msr1,
Mtmr6, Mtmr9, Muc16, Mxd3, Mybbp1a, Mybl2, Mylk3, Myo19, Myo1c, Myo5a, Myrf, Naa15, Naa35, Naa50, Nabp1, Naglu, Nap1l1, Narf, Nasp, Ncapd2, Ncapd3, Ncapg, Ncapg2, Ncbp1, Nccrp1,
Ncf1, Ncf2, Nckap1l, Ndc1, Ndc80, Nedd1, Nemp1, Nfam1, Nln, Nlrp3, Nme4, Nmt1, Nol4l, Nop14, Nop9, Nos1ap, Npat, Npc1, Nploc4, Nr6a1, Nras, Nrdc, Nrm, Nrros, Nsd2,
Nsl1, Nt5dc2, Nuf2, Nup107, Nup155, Nup160, Nup205, Nup85, Nusap1, Nxpe3, Orc1, P2rx7, P2ry12, P2ry6, P3h4, Pabpc1, Pacsin2, Palb2, Parpbp, Parvb, Parvg, Pask, Patl1, Pbk, Pbrm1,
Pcgf3, Pde12, Pdzd8, Pfkfb1, Pgap1, Pgd, Phtf2, Pidd1, Piezo1, Pigm, Pigo, Pik3cb, Pik3cd, Pilra, Pip4k2a, Pitpnb, Pkmyt1, Pla2g15, Pld4, Plek, Plekha1, Plekha7, Plk1, Plk4, Plod3,
Poc1a, Pola1, Pola2, Pold1, Pole, Polh, Polq, Polr3c, Pop1, Pou3f1, Ppfibp1, Pphln1, Ppip5k2, Ppp2r5d, Praf2, Prc1, Prcp, Prep, Prim1, Prim2, Prkcd, Prmt1, Prpf40a, Prph, Prr11,
Prune1, Psen1, Psmd1, Psmd11, Psme3, Ptbp1, Ptbp3, Ptgs1, Ptpn23, Ptpn4, Pycr1, Rab10, Rab3il1, Rab7b, Rab8b, Racgap1, Rad18, Rad51ap1, Rad54b, Rangap1, Rap1gds1, Rap2c, Rasa1, Rbck1, Rbm28,
Rbpj, Rc3h2, Rcc1, Recql4, Reep4, Rel, Reps1, Rfc4, Rfwd3, Rgs10, Rhno1, Rhoa, Rhobtb3, Ripk1, Rlim, Rnf4, Rpp25, Rrm1, Rrm2, Rtel1, Rtkn2, Sack1d, Sack1g, Sanbr, Sapcd2,
Sash3, Sbno2, Scaf11, Selenoi, Senp5, Serpina9, Setdb2, Sf3b3, Sfmbt2, Sgo1, SGO2, Sh3bgrl2, Sh3tc1, Shcbp1, Shmt1, Siglec1, Sipa1, Ska3, Skap2, Skil, Skp2, Slc11a1, Slc15a3, Rfc1, Slc23a3,
Slc35c1, Slc38a2, Slc43a3, Slc44a1, Slc4a5, Slc7a1, Slco5a1, Slit3, Slk, Smarcc1, Smc2, Smc3, Smc4, Smchd1, Smcr8, Smtnl2, Socs3, Sowahc, Sp3, Spag5, Sparc, Spast, Spats2, Spc24, Spc25,
Spdl1, Specc1, Spink2, Sppl2a, Sptlc2, Srl, Ssc4d, Ssx2ip, St3gal2, St8sia1, Stac2, Stil, Sting1, Stk10, Stk26, Stmn1, Strn, Styx, Sult6b1, Sumf2, Susd4, Suv39h2, Suz12, Sv2a, Syncrip,
Syngr2, Synpo, Tab2, Tab3, Tacc3, Taf6l, Tarbp2, Tardbp, Tasl, Tasor2, Tbc1d31, Tbxas1, Tdg, Tdrkh, Tex14, Tfdp1, Tfe3, Tgfbr1, Them6, Thsd4, Ticrr, Tifab, Timeless, Tk1, Tlr2,
Tlr7, Tlr8, Tmc3, Tmc6, Tmed5, Tmem106a, Tmem135, Tmem169, Tmem273, Tmem37, Tmem59l, Tmod3, Tmpo, Tmtc3, Tnfaip1, Tnfrsf1b, Tnks2, Tnrc6a, Top2a, Topbp1, Tpp2, Tpr, Tpx2, Trak2, Trem2,
Treml2, Trim59, Trim6, Trip12, Trip13, Trmt10a, Trp53inp2, Trpm2, Tsc22d2, Ttk, Ttf2, Tubb4a, Tube1, Tubgcp4, Uba6, Ubac1, Ubap2, Ube2c, Ube2k, Ube3c, Uggt1, Uhmk1, Uhrf1, Ulbp1, Unc5b,
Usp1, Usp13, Usp32, Usp5, Usp8, Vamp3, Vav1, Vav3, Vcpip1, Blm, Vrk1, Vsir, Washc5, Wdhd1, Wdr62, Wdr76, Wee1, Wnt9a, Xkr5, Xpo1, Xpo4, Xpot, Rad51, Ypel2, Ywhab,
Ywhae, Ywhag, Ywhah, Yy1, Zbed4, Zc3h12a, Zc3hav1, Zcchc3, Zdhhc12, Zdhhc21, Zfp367, Zfp518a, Zfp750, Zw10, Zwilch

Down-regulated or lower (915):
Abat, Abcb11, Dcc, Abcc9, Abhd14b, Acad9, Ace, Ackr3, Ackr4, Acp3, Acss3, Acta2, Actbl2, Adam28, Adamtsl1, Adamtsl3, Adcy4, Adcy5, Adgb, Adgrg3, Adig, Adra2c, Agbl3, Agbl4, Agmo,
Agr2, Agr3, Ajap1, Ak7, Ak8, Ak9, Akap14, Akap9, Alcam, Aldh2, Mak, Ankef1, Ankfn1, Ankrd42, Ankrd45, Ankrd6, Ankrd66, Ano4, Antxr1, Ap1m2, Ap3b2, Ap3m2, Appl2, Aqp4, Arfgap3,
Arhgap6, Arhgef26, Arhgef9, Arl13b, Arl4a, Armc2, Armc3, Armh1, Armh4, Arrdc4, Arsj, Asah2, Asb14, Asb2, Aspa, Astn1, Atp10a, Atp10b, Atp13a5, Atp2b2, Atp2c2, Atp6v1b1, Atp6v1g2, Atp8b1, B3galt5,
B4galt2, B9d1, Barx2, Bbof1, Bbox1, Bbs4, Bbs5, Bbs7, Bcat1, Begain, Bmpr1b, Bmx, Bphl, Bpifa3, Brd3os, Brdt, Brinp2, Btbd2, Ca14, Ca5b, Ca8, Cacna2d1, Cacna2d3, Cacnb2, Caprin2,
Caps2, Capsl, Catip, Cavin2, Cbln1, Cbs, Cc2d2a, Ccdc106, Ccdc110, Ccdc136, Ccdc146, Ccdc148, Ccdc17, Ccdc170, Ccdc177, Ccdc180, Ccdc181, Ccdc190, Ccdc191, Ccdc24, Ccdc3, Ccdc33, Ccdc39, Ccdc40, Ccdc78,
Ccdc81, Ccdc87, Ccdc89, Ccin, Ccm2l, Ccser1, Cd24a, Cdc14a, Cdc42ep4, Cdh22, Cdh6, Cdhr3, Cdhr4, Cdkl1, Cdkl4, Cep126, Cers1, Cfap100, Cfap107, Cfap119, Cfap126, Cfap141, Cfap144, Cfap157, Cfap184,
Cfap206, Cfap221, Cfap263, Cfap276, Cfap298, Cfap299, Cfap410, Cfap43, Cfap44, Cfap45, Cfap47, Cfap52, Cfap53, Cfap54, Cfap58, Cfap61, Cfap65, Cfap68, Cfap70, Cfap73, Cfap77, Cfap90, Cfap91, Cfap92, Cfap96,
Cfap97d2, Cfap99, Cfc1, Cftr, Chchd6, Chic1, Chpt1, Cibar2, Cimap1b, Cimap3, Cimip2b, Cimip2c, Cimip5, Cldn10, Cldn2, Cldn23, Clic5, Clip4, Clstn1, Cmtm8, Cndp1, Cnksr1, Cnn1, Cnrip1, Col23a1,
Coq8b, Cpeb1, Cracdl, Cracr2b, Creb3l4, Crebrf, Cry2, Cxxc4, Cyb561, Cpn1, CYP21A2, Cys1, Dach2, Dalrd3, Daw1, Dbp, Dcaf11, Dcdc2b, Dclk2, Dcp1b, Ddo, Deup1, Dgkb, Dgkg, Dipk1b,
Dkk3, Dlec1, Dmpk, Dnaaf1, Dnaaf11, Dnaaf19, Dnaaf6, Dnah1, Dnah10, Dnah12, Dnah14, Dnah2, Dnah3, Dnah5, Dnah6, Dnah9, Dnai1, Dnai2, Dnai3, Dnai4, Dnai7, Dnaja4, Dnajb2, Dnali1, Dnase2b,
Dock6, Dpp6, Dpt, Dpy19l2, Dpyd, Dpysl4, Drc1, Drc10, Drc11, Drc12, Drc2, Drc5, Drc7, Drc8, Dsel, Dthd1, Dtna, Dtx1, Dtx3, Dusp18, Dync2h1, Dync2i1, Dynlrb2, Dynlt4, Dzank1,
Rho, Ebf1, Ecm2, Ect2l, Edn3, Efcab10, Efcab12, Efcab6, Efhb, Efhc1, Lbp, Elapor1, Elf3, Elmod1, Enkur, Eno4, Enpp5, Entrep2, Hlf, Eppin, Drc3, Erbb4, Erich2, Esrp1, Esrrg,
Eya2, Ezh1, Fam107a, Fam107b, Fam110d, Fam124a, Fam131c, Fam13a, Fam149a, Fam161a, Fam161b, Fam171a2, Fam171b, Fam174b, Fam181a, Fam184b, Fam20a, Fam216b, Fam3c, Fam47e, Fam81b, Fank1, Far2, Fbxl13, Fbxo10,
Fbxo32, Fcgbp, Fermt1, Fgf12, Fgfr2, Fhad1, Fhl1, Fign, Fndc4, Fndc5, Fndc7, Foxa2, Foxj1, Foxp2, Frmpd2, Fsd1l, Fsip1, Fut9, Fxyd1, Gabrb1, Galnt11, Galnt15, Galnt3, Galr1, Gas2l2,
Gask1a, Gata2, Gcnt3, Gdf10, Gja4, Gjb1, Gjd3, Glb1l2, Glul, Gnal, Gnao1, Gpm6b, Gpr17, Gpr27, Gprasp2, Gpx3, Grem2, Grhl2, Grik3, Gstt1, H6pd, Hcar1, Hdac11, Heatr4, Hgfac,
Hhla1, Hipk1, Hnf1b, Hnf4a, Homer2, Hoxa2, Hoxa3, Hoxa5, Hoxa6, Hoxa7, Hoxb2, Hoxb3, Hoxb4, Hoxb6, Hoxb7, Hoxb8, Hoxd10, Hoxd4, Hoxd8, Hyal3, Hydin, Ifne, Ift172, Ift22, Ift38,
Ift81, Ift88, Igf1r, Igsf11, Il20rb, Il23r, Ildr1, Inafm2, Inmt, Inpp1, Insyn1, Iqank1, Iqcg, Iqch, Iqck, Iqgap2, Iqub, Irag1, Itgb6, Itih5, Itln1, Jam3, Jhy, Jmy, Jph2,
Kash5, Katnal2, Kazald1, Kcna1, Kcna2, Kcnc4, Kcnh5, Kcnip2, Kcnip3, Kcnk1, Kcnk12, Kcnk16, Kcnmb1, Kcnmb2, Kcnq1, Kcnq4, Kctd1, Kctd16, Khsrp, Kif19a, Kif27, Kif6, Kif9, Kirrel3, Kit,
Klc3, Klf15, Klf5, Klf9, Klhdc8b, Klhdc9, Klhl30, Klhl41, Klk11, Kndc1, Krt12, Krt23, L3mbtl3, Lca5, Ldlrad1, Lepr, Letm2, Lgi1, Lhb, Liat1, Limk2, Lims2, Lin52, Lin7a, Lmo3,
Lmod1, Lonrf2, Lonrf3, Lpin1, Lratd1, Lrfn4, Lrguk, Lrig1, Lrrc10b, Lrrc17, Lrrc18, Lrrc23, Lrrc26, Lrrc31, Lrrc36, Lrrc43, Lrrc45, Lrrc4b, Lrrc51, Lrrc56, Lrrc71, Lrrc74b, Lrriq1, Lrtm1, Lsamp,
Luzp2, Lztfl1, Fez1, Magi2, Magix, Mal2, Malrd1, Mamdc2, Mansc1, Maob, Map3k19, Map6, Mapk11, Mapk15, Marchf9, Marveld1, Matn2, Mcam, Mdh1b, Mecom, Med12l, Meiosin, Mettl24, Mfsd6l, Mid2,
Mims2, Mindy4, Misp, Mks1, Mlc1, Mlip, Mmd2, Mmrn1, Mok, Morn1, Morn5, Mpp3, Mpped2, Mroh2a, Msx1, Mthfd2l, Mturn, Mustn1, Myb, Mycbpap, Myh11, Myl4, Myl9, Mylk, Myo16,
Myo3b, Myo5c, Myom1, Nalcn, Nebl, Negr1, Nek10, Nek11, Nek5, Ngef, Nherf2, Nhlrc1, Nhlrc4, Niban1, Nlgn1, Nlrp6, Nme5, Nme9, Nmur2, Noxo1, Npas3, Nphp1, Npnt, Npr2, Nr1d1,
Nr1d2, Nr2f1, Nrbp2, Nsmf, Ntrk3, Nudt4, Nxph2, Odad1, Odad2, Odad3, Odad4, Ogn, Ogt, Olfml2a, Optc, Or51e2, Osbpl5, Oscp1, Otud1, Ovgp1, P2rx6, P2ry14, P4htm, Pacrg, Pacsin3,
Pak5, Pappa2, Paqr8, Pbxip1, pc, Pcdh17, Pcdhb1, Pcmtd1, Pcyt1b, Pde5a, Pde9a, Pdia2, Pdlim3, Pdxk, Pdzd4, Pdzrn3, Peli2, Peli3, Perp, Pex11a, Pgghg, Pgm2l1, Phf24, Pierce1, Pierce2,
Pih1d2, Pink1, Pip5k1b, Pir, Pitpnm3, Pklr, Pla2r1, Plag1, Plcb1, Plch1, Plekhs1, Plet1, Plin4, Plin5, Plk5, Pllp, Pls1, Plxnb3, Podxl2, Pou6f1, Ppargc1a, Ppfia2, Ppil6, Ppp1r12a, Ppp1r12b,
Ppp1r14c, Ppp1r1b, Ppp1r26, Ppp1r36, Ppp1r42, Ppp1r9a, Ppp2r3a, Prkn, Prob1, Prodh, Prom1, Prr18, Prr29, Psd, Ptch1, Ptpn20, Ptprb, Ptprt, Ptprz1, Pygm, Pygo1, Qrich2, Rab28, Rab36, Rab4a,
RABL2B, Rac3, Rag1, Rai2, Ramp1, Ramp2, Rapgef4, Rasef, Rasip1, Rasl12, Rassf9, Rfng, Rgs22, Rgs6, Rhoj, Ric3, Riiad1, Rims1, Rnf103, Rnf112, Rnf144a, Rnf144b, Rnf208, Rorc, Ros1,
Rp1, Rpgr, Rprm, Rsbn1, Rsph1, Rsph14, Rsph4a, Rsph9, Rwdd3, Ryr2, Ryr3, Satb1, Saxo2, Saxo4, Scara5, Scn3a, Scn7a, Scrn1, Sec14l3, Sel1l2, Septin5, Serpini2, Sestd1, Sftpc, Sgcd,
Sgms2, Sgpp1, Sh2d4b, Sh3glb2, Sigirr, Six5, Slc13a2, Slc14a1, Slc15a1, Slc16a11, Slc18b1, Slc1a1, Slc1a3, Slc22a17, Slc23a2, Slc24a3, Slc24a4, Slc25a48, Slc28a3, Slc2a3, Slc34a2, Slc38a11, Slc52a3, Slc6a17, Slc7a11,
Slc7a4, Slc8a3, Slitrk2, Slitrk6, Slmap, Smim14, Smim5, Smtn, Sntb1, Sntg2, Sntn, Snx21, Sowahb, Sox13, Sox21, Sox3, Sox7, Sox9, Spag16, Spag17, Spag6, Spag8, Sparcl1, Spata17, Spata33,
Spdef, Spef1, Spef2, Spice1, Spmip6, Spry1, Sptlc3, Srr, Ssbp2, Ssh3, St14, Stc1, Stk33, Stk36, Stmnd1, Stoml3, Stx17, Styxl1, Sv2b, Sv2c, Syne1, Synm, Synpo2, Syt1, Syt10,
Tafa5, Tagln, Tapt1, Tc2n, Tceal3, Tcp11l2, Tcp11, Tctn3, Tdrd3, Tef, Tekt1, Tekt4, Tgfa, Tgfb1i1, Thbs3, Thnsl2, Thra, Thrb, Timp4, Tjp3, Tlcd4, Tll1, Tmc4, Tmc5, Tmem100,
Tmem125, Tmem150c, Tmem184a, Tmem200c, Tmem212, Tmem216, Tmem229b, Tmem231, Tmem232, Tmem250, Tmem47, Tmie, Tmigd1, Tmprss2, Tnfrsf19, Tnk1, Tnnt2, Top6bl, Tox3, Tpm2, Tpo, Tppp3, Trim7, Triqk, Tsga10,
Tshr, Tsnaxip1, Tspan1, Tspo2, Ttc12, Ttc16, Ttc21a, Ttc29, Ttc39a, Ttc8, Ttll10, Ttll13, Ttll3, Ttll6, Ttll9, Tymp, Ubxn10, Ubxn11, Ulk4, Unc5cl, Unc79, Upk1a, Ushbp1, Usp51, Veph1,
Vit, Vmac, Vpreb3, Vsig10, Vwa3b, Wasf3, Wdpcp, Wdr13, Wdr19, Wdr27, Wdr38, Wdr49, Wdr54, Wdr77, Wdr93, Wfdc3, Wnt16, Zbbx, Zbtb20, Zc2hc1c, Zc3h12c, Zdhhc1, Zfp112, Zfp14, Zfp37,
Zfp474, Zfp521, Zfp523, Zfp641, Zfp667, Zfr2, Zic3, Zic5, Zmynd10, Zmynd11, ZNF7, ZNF853, Zscan18, Zswim2, Zswim5

Study: GSE157960
